BD-61-OO16_10uM
Homo sapiens, Harmonizome dataset NIBR DRUG-seq U2OS MoA Box Gene Expression Profiles

Dose=10uM, 2-[[5-chloro-2-[2-methoxy-4-(4-methylpiperazin-1-yl)anilino]pyrimidin-4-yl]amino]-N-propan-2-ylbenzenesulfonamide, Focal Adhesion Kinase (FAK) Inhibitors targeting PTK2 (Novartis, 10460099)

Link: https://pubchem.ncbi.nlm.nih.gov/compound/10460099
Set type: drug perturbation
Association: gene-drug perturbation associations by differential expression of gene following drug perturbation
Measurement: gene expression by RNA-seq

Increased expression (677):
PDK4, EIF1, MT1E, FTH1, ATF4, TPT1, SLC3A2, RPL7, ID3, VIM, RPS4X, AVPI1, RPL37, NR4A2, RPL9, RPL23, SOD2, RPL26, RACK1, RPS2, SQSTM1, NFKBIA, FST, RPS6, RPL4,
NPC2, FTL, NUPR1, MS4A15, RPS24, RPL36AL, EEF1A1, RSL24D1, RPL19, HDAC5, EIF3L, RPL31, VAT1, RPLP2, RPL3, EEF1D, RPS13, PFDN5, RPL22, TM4SF1, SERF2, RPL29, SLC25A5, GABARAP, EEF1B2,
RPS3A, LDHB, HERPUD1, ERP29, DDIT4, RPS27A, DNAJC12, ATP6V0B, SAT2, BTN3A3, RPL38, CHMP1B, CSNK2B, SFTPA2, RPL15, B2M, MRPL51, SLC38A2, LRRC37B, SLC25A3, ENO3, PIM3, TMED10, WBP2, ATP5MC2,
CEBPB, YPEL3, CD63, ARG2, SSR2, DUSP12, IGFBP1, NACA, NR4A3, SMOC1, GDF15, NMRK1, BAG1, CCND2, UBA52, RTRAF, TMEM219, GAS1, RPL14, RPL27A, EGFL7, LETMD1, COX7C, ATP6V1G1, GRN,
EIF3H, GAL3ST1, RPS20, ATP5IF1, ARF4, RPS23, SLC1A5, GPX4, SSR3, MAFK, EIF3D, RELB, HMOX1, AKR1A1, WSB1, SOX4, ITM2C, OPTN, TARDBP, TMBIM6, RPL6, SEC31A, TMED7-TICAM2, EEF1G, EIF3M,
XBP1, RNASEK, NOP53, ITM2B, KDELR2, MT1X, TMEM59, CDKN1C, NSA2, EIF3K, CTDSP2, BBC3, TKT, BUB3, GMNN, FBXO32, CTSA, COX7A2L, TENT5A, RHOB, CPE, STX5, ZCRB1, TXNL1, NR4A1,
NHSL2, DDX17, CANX, PPIB, PCYOX1, CPEB2, KCNG1, NDUFB4, OCIAD1, BMP2, OSER1, CNIH1, ZNF581, RPL12, SEC16A, ATP5PD, SARAF, RPL35A, CXCL8, PEBP1, VEGFB, DDOST, PNRC1, RNF10, CD44,
PABPC1, CREBRF, PHGDH, ASS1, RFNG, ARMCX1, RAB13, TMED2, EIF3F, COX6C, CERS6, FN1, TMSB10, BTG1, SYPL1, C11orf96, GOLGA2, RPS8, TOMM20, MGAT4B, BEST2, ANG, DHRS7, BEX2, RPL39,
STARD4, RPL13A, PRCP, ACTA2, LSMEM1, MFF, MOGAT1, WASHC2A, RPL5, ITPRIP, SEC61G, TMEM256, PSMA5, MUSK, CAMLG, HEBP2, THRA, NFKBIL1, NME2, PRAME, MAFG, ATP5F1C, SAP18, LRP10, IFT20,
NOA1, WASF2, MYL6B, ZFAND5, BFAR, MRPS6, CD55, ATP6V0E1, NPPC, RPL7A, HLA-B, TSC22D3, TRAM1, WDR6, PBXIP1, TFG, PTMS, DCDC2C, VDAC2, ST3GAL6, RPL27, COPA, SELENOS, GNG11, ABHD4,
YIPF5, GABARAPL2, OSTC, SLC7A5, RPL36A-HNRNPH2, KDELR1, MAF, MNT, LACTB2, KPNA2, HTATIP2, MAD2L1BP, CD9, NUMA1, RAB2A, ALKBH7, NFIL3, LOC102724428, PAPOLA, DBI, SESN3, AIMP2, VEGFA, TMEM101, PYURF,
CTSD, RPS15A, ABLIM1, LURAP1L, RPS7, ZNF219, MBD6, CDK7, IFI30, PDE10A, ANKRD10, EMC3, EIF4B, TOM1, GNS, KLHL21, SREBF2, FOXO1, GGH, CCNG1, COX5A, SGK1, HSD17B11, KDELR3, SF1,
GLG1, PPP1R15A, PIK3IP1, SERINC3, OTUD1, SMIM26, GCNA, SERPINA6, PRDX5, SNAP29, SESN2, BTG3, VTI1B, PRKG1, ARHGEF2, GLYAT, ZFP36L1, C11orf86, SEC24D, BRD2, HTRA1, PLPP5, LTAP1, NEURL3, PTP4A2,
SMOX, IRF2BP2, CREBBP, CMC4, CLEC1B, LSM3, FOXO4, EIF1B, SEC11A, SARM1, OXA1L, NDUFA6, RPS11, TTC21A, TMEM258, DDIT3, MDH1, PPP1R2B, SMIM14, RAB3A, SEC24A, ATP1A4, CNPY2, SAMD4B, BAMBI,
SIDT2, DNAL4, SCD, PCNP, KLF9, FAU, FAM174A, PPP1R12B, SLC30A2, SLC38A1, CREB3L4, FOXM1, OLFM1, PSMB4, YY1AP1, DNAJC4, NAP1L1, UBE2B, PTP4A1, STX3, CSKMT, SPSB3, PMAIP1, YPEL5, UBALD2,
EP300, SLC5A3, CCNG2, C17orf58, ZNF664, RPS9, KLF11, PIP4P1, PINK1, PELO, UBXN1, NDUFV2, DAND5, CNOT8, FAM167A, MLLT1, RPL17-C18orf32, RB1CC1, TP53, ZMAT3, RETREG2, SERPINA1, UBXN6, GUCD1, TXNIP,
GTF2F1, ELOVL5, ID2, TOX4, TNXB, GPR153, DEDD2, KLHL2, UBFD1, CLCN7, RRAGC, LGALS3, HBA2, WIPI1, KLHL24, SQLE, SUGT1, HOXA5, RNF11, APP, SPG21, SYPL2, WLS, ID4, SPART,
RRAGD, AGPS, MAP1LC3B, GABARAPL1, MGST1, HRK, OAZ3, SOX12, TOLLIP, ZFAND6, HNRNPUL1, SEC14L2, NATD1, HCN1, SCNN1A, DDX5, ATP6AP1, BCL6, PHF8, PRR13, RERE, WDR45, LRP12, MPC2, MAGEH1,
MXI1, MKX, CREB5, MKNK2, NUDT21, PSMG2, APH1A, KIN, RAB18, OAZ2, JDP2, RPL10A, USP33, TSC22D1, TMED3, ATG13, KIAA1217, DLL1, MTX2, ALKBH5, DHRS3, BEX4, CASP4, TMEM41B, COG6,
PSMB1, PHF1, THG1L, CD164, UBE2D1, LTA4H, CD59, SIAH1, CLCN5, TBX3, ASNS, TAX1BP1, IGFBP5, TPRG1L, ZNF140, ZNF615, SSBP1, CCDC3, SERINC1, TRIM4, EHMT2, TRIM37, MEX3D, TSHZ2, SLIT2,
ATXN7L3, UFC1, JMY, SERP1, SIRT1, PTH2, ZBTB43, CHORDC1, SRSF11, TXNDC9, HNMT, GRTP1, SDHD, CASC3, BLVRB, PABPC3, FUBP1, N4BP2L2, TBC1D3G, COMMD6, GNAS, TGIF1, BEST1, ZNF417, GDI1,
ATP5PB, FKBP7, PNLDC1, MAGEF1, KHDRBS3, FAM177B, ATXN2L, PCK2, RNPEPL1, PHF21A, RPN2, FGF9, RPA3, TOB1, PLIN5, BCL2L11, RNASE1, ZNF703, PSPN, PLK5, PSEN1, WIPF2, DNAJC27, COMMD3-BMI1, PJA2,
HLA-A, YIPF6, GGPS1, ZNF721, RNF138, MTCH2, SDCBP, KBTBD3, STK17A, C3orf18, PLA2G4C, RPL32, LAMP2, GDI2, DST, ARFGAP1, YME1L1, IL4I1, PPP1R42, RSRP1, TXNDC17, CRLS1, CTNNB1, DSTN, FLCN,
MMADHC, SPIN2B, ZNF117, MYLIP, GRAMD1B, MAOB, ZNF358, GOLGB1, HS1BP3, PDE8B, RMND5A, TRMT11, YPEL1, CHPF, LAPTM4A, FAM53C, PRRC1, NSMF, BDNF, STARD3NL, FAM229A, BCL11B, ANXA4, RIPK2, RGS9BP,
CFH, CALCOCO1, PUM1, RHOQ, DAZAP2, TSPAN7, RPLP1, AFTPH, TMEM161B, DHX40, MPZ, BDH2, STAT2, NAT8, TNFAIP8L2-SCNM1, SMAP1, FAM177A1, ZNF92, CALML4, LRATD2, PDPR, SMNDC1, SLC25A6, TECR, SLC35E2B,
CLIP3, TIPRL, MIF4GD, CTBS, ATG3, NFU1, GNL1, ZNF217, SH3RF1, CACYBP, RABGAP1L, BET1L, PARP6, TDRP, ULK1, YIPF3, NFIA, RGS2, CLSTN3, ATG12, NHSL1, ZFHX3, DUSP18, DNAJB9, UNC5B,
IL13RA1, BLOC1S4, IGFL2, ARHGAP4, S100A13, SORT1, ARL2BP, ACRBP, MED23, UBE2Q1, SLC17A5, PERP, DCP1A, BLZF1, CTDNEP1, TUBA1A, SRRM2, SLC38A6, CUTA, FNDC3B, PPP1R14C, SPCS1, UQCRFS1, BRAF, RDH10,
DERL1, RNF113A

Decreased expression (2419):
REXO2, NDUFAF8, COTL1, MYEOV, DHRS2, CENPM, DTYMK, SERPINE1, MRPL14, RRM2, PDLIM1, SMG9, EIF6, TFDP1, LSM7, VPS72, JPT1, TGM2, NF2, TXNRD2, ENO1, SRMS, CENPX, GALE, MRPS11,
PDZD2, TPI1, TUBB4B, PRDX1, PDXK, AP1M2, COX8A, CCT7, NHP2, UQCC2, AP2S1, TMSB4X, KCNN4, TUBA3C, CISD3, FRMD6, GPX1, TNNI3, SNRPB, TPM1, POP7, ATOX1, MRPL12, ATP5MC1, RAB34,
PHPT1, POLA2, CXCL14, TRAPPC1, KRT75, EIF3B, GPATCH4, HRNR, PSMD8, NOL12, FHL2, KRTAP2-3, GINS2, THY1, SNRPA, PPDPF, SLC2A1, C19orf33, MYH9, PFDN1, SERPINH1, TOMM40, LMNA, BOP1, ECHS1,
PFN1, LOXL1, CCDC85B, CRYAB, CMTM3, SUMO2, KRT8, TK1, CCDC167, HNRNPAB, SIVA1, PRPF19, FASTKD4, HNRNPD, ANAPC15, UNC13D, ACOT7, TIMM13, TAGLN, DUS2, PSMD2, TUBG1, PCLO, CALB2, CPA4,
POLR2L, HSPB1, ID1, CAVIN1, MRPL30, MCM6, ANXA2, EIF4EBP1, TSTD1, CD151, PSMC3, EDARADD, FHOD1, C5orf46, DCTPP1, SLC12A7, OAZ1, SZRD1, UQCC3, MAPK12, MRPS34, XRCC6, MRPS7, RUVBL1, POLR2J,
MCRS1, PDLIM7, AP1S1, MTCH1, CSE1L, PARK7, HSPBP1, LAYN, HIRIP3, POLR2E, POLR2F, MTLN, USP39, METTL26, MTHFD1, PKM, THOC6, TUBB6, EDN2, POLR2I, NOP56, ETV4, USP5, C1orf122, SNRPN,
ERI3, NME1, GSTM4, ANXA8L1, AP2M1, TBCD, FES, GUK1, ZNHIT1, FAAP20, NCAPH2, MYL6, NTMT1, PPP1CA, KRT17, PLEKHG3, DPP3, NAP1L4, SH3BGRL3, CD320, KRT80, TAGLN2, GEMIN4, PDLIM4, TBCB,
INHBA, LRRC20, MCM3, HSD17B10, EIF3I, RPS19BP1, CAPN2, MYBL2, NDUFA13, BOK, ANAPC5, FANCA, SMARCB1, PIH1D1, ARPC4-TTLL3, PTGES2, RBFA, DCXR, CCN2, C1orf53, TAFA5, MDK, ZNF749, MEA1, FIS1,
PPIE, ROMO1, CCNE1, TCP11L1, CCND1, DEF8, YDJC, CLTB, EFHD2, METRNL, TRAP1, DOK7, NT5C, EIF2S1, DNAJC11, LRPAP1, CCNI, LOC112694756, SDC1, TSPO, COA4, S100A9, PMEPA1, PRPF31, BABAM1,
HDHD5, GAMT, GSDMD, NT5DC2, GPC1, BCL7C, RMND5B, TIMM50, DDX56, HYAL2, MED16, SNRNP25, JPT2, RFC2, TSPAN4, IFRD2, WDR18, SF3B5, CSK, EVA1A, BMS1, FTSJ1, FGF1, POLR3K, RRP7A,
NIBAN2, NME4, MMP24, PEF1, DNPH1, TNFRSF12A, ARF5, RBM10, COMMD7, GAS6, RAD23A, TLN2, MICAL2, CHMP6, CAV1, MRPS25, PSMD3, EXOSC5, EEF1A2, ARFRP1, EXOSC7, LFNG, KRT18, CPNE2, APRT,
MRPL41, GOT2, S100A10, POFUT1, SMARCA4, MICOS13, RNPS1, TRPM2, PDAP1, MCM7, FSTL3, RBM3, LMNB2, HMOX2, NAA38, RUVBL2, CARD10, PPP1R13L, PCSK7, SPEG, RRP36, MRPL4, FOXS1, ITPA, IPO4,
PLCB3, IFITM2, ADORA2B, SRSF7, DDAH2, MYDGF, NTHL1, PFKP, NDUFA9, LARP6, POLE, SLC25A21, FADD, CDK4, RNASEH1, CTPS1, ARL2, SAP30BP, WWC3, FUS, CALR, ZNF593, CLU, NDUFA7, NDUFA11,
DGCR6L, RPS3, GPN2, FTSJ3, RPL18, PUS1, EPHB2, PLAUR, DBNL, LOXL4, RTF2, TSEN54, POTEF, RPLP0, TAC4, TLCD3A, CCDC137, EIF5AL1, TXNL4A, CCAR2, MIEN1, RNASEH2C, COMMD4, POLD2, NCS1,
DNMT1, PMPCA, MCM5, FAM20C, CMTM7, E2F1, AMIGO2, NEDD8, STOML2, EIF4E2, ASL, PAXX, PPP1R14B, SLC25A19, SNX8, COG4, RPS5, UCK2, PCIF1, PSMB5, DENR, PRELID1, ANP32E, PACSIN3, AFG3L2,
PHLDA2, B9D2, MSLN, NPLOC4, ARHGAP10, SHB, SDF2L1, SYNGR1, CNN1, FDXR, DNAJC5, HCFC1R1, CNN2, UBA1, TUBB, RABEPK, GNB1, MYL9, MPRIP, NUP188, CDCA4, RAD9A, PGK1, UQCR11, MRPL24,
TANK, RPS28, C19orf53, TOMM34, ABHD14A-ACY1, BCAR1, PVR, ATG4B, MTG1, TRIP13, FSCN1, TIMM8B, CST3, MYL2, TRIP6, SERPINB6, OXLD1, GPS1, TGFBI, DMKN, FKBP1A, INTS1, TRPC4AP, ACO1, SPANXB1,
CKLF-CMTM1, RPL37A, LAGE3, KRT81, CINP, MRPS10, S100A2, RIPOR1, ATAD3A, DMAC1, LAS1L, ELAVL1, PHB2, BMP4, TUFM, EEF2KMT, FIBP, CD70, RASGRF1, MIEF2, PTRHD1, CLDN4, FUOM, TCF15, VOPP1,
THOP1, TMEM98, ATP5F1D, ALDH1B1, NOC2L, SRSF2, FKBP4, MRPL52, NAT14, KCTD14, TNNT2, VPS28, CCDC51, PLEKHJ1, CD2BP2, TUFT1, WDR46, CHTF18, EZR, LSM10, DKC1, METRN, OXSR1, NAPRT, C19orf25,
EFNA1, METTL22, ACOT4, CTSH, UQCR10, CIAO2B, SEMA7A, RHOT2, RANGAP1, ESYT1, FJX1, ZCCHC17, NMT2, PSMC5, HOMER3, MAGED1, TELO2, RRP12, RAB43, ACOD1, DDX54, DCPS, PCBD1, WDR4, PAQR4,
EXOC3, BOLA2B, HSPA1A, EIF3C, CD81, CASTOR1, EBNA1BP2, BID, RPUSD3, OGG1, ELOB, TLN1, ABCF2, KRT34, APLP1, NES, SPTB, CAPNS1, TRIM47, COL16A1, COL1A1, IRAK1, PEMT, ANAPC11, ADAMTS12,
INTS11, SSNA1, UQCRC1, TOMM5, SEC14L1, SPOUT1, EIF4G3, CCDC12, EIF2B5, PPP2R1B, DHX30, CORO7-PAM16, HDGF, NOL9, MRPS26, CNDP2, DGKD, TUBGCP2, PRPF8, TUBA1B, C1QTNF12, SPATA33, PLEC, PXMP2, SACK1H,
RASSF7, S100A11, STK25, STAT3, TMA7, EIF2AK4, PIF1, NTPCR, PDLIM2, PPIF, TOR2A, NUBP2, UBE2C, SNRPC, PAFAH1B3, CANT1, SNU13, MCAM, ITGB5, TMED1, NPM3, BATF3, PPAN-P2RY11, BCAT2, CLIC1,
CHAMP1, HAUS8, UBE2J2, CRABP2, COMMD5, KATNB1, NDUFB2, UBL4A, JMJD7-PLA2G4B, CTIF, POP5, KEAP1, GADD45B, PSMD13, NT5C3B, FDX2, LINC02762, ACADVL, SLC66A2, ITGA5, ASF1B, PXDC1, CYREN, CIAO1, PTMA,
UNC45A, SEH1L, BIRC5, EHBP1L1, RRP1B, NDUFS8, DNAJC9, CLPTM1L, AKR7A2, ADRM1, PHF19, ARMC6, TSPAN31, MICOS10, ADD1, PI4KA, MRPL11, NECTIN2, CENPV, COA3, ADCY8, P3H4, NDUFV3, SNF8, NELFE,
RBM14-RBM4, GTF3C5, COA1, NAGA, UCP2, CCDC9B, NDUFS2, PSME3, TWF2, KIAA1671, NDUFS7, XPO6, WDR3, TEDC2, HJURP, ANXA3, SYTL3, TSPAN17, RAB15, LRSAM1, MCAT, FAAP100, RANBP1, HOXB3, MELK,
WRAP73, DRAP1, NENF, GPRC5A, LSM4, PEA15, CLIC3, TMEM201, C1orf198, MAGEA4, THTPA, NUDT16L1, DHX37, ACAP1, TIMM8A, TMEM106C, EFTUD2, TGM1, GLIPR2, ISOC2, PIEZO1, MAPKAP1, EXO5, SLC33A2, SMAD3,
PPP4C, PMF1-BGLAP, MEAK7, TSPAN5, MUC12, MRTFA, SDC4, CLPB, SARDH, WFS1, WNT11, CCND3, ITGAE, KRT15, POLD1, MRTO4, CDK11A, COPS9, ROGDI, FSTL1, SYDE1, KLK6, HBEGF, FOXP1, NSUN5,
CDA, SPAG7, PPM1G, LAMTOR4, SDHAF2, CLCC1, TNS1, TMEM109, AP4M1, IPO9, HRAS, TACC3, CC2D2A, BDH1, PDCD11, TUSC2, DDX24, NUDT15, SFT2D3, SLC25A37, CDC42EP2, APEH, DYSF, MARCKSL1, NDE1,
TINAGL1, AHSA1, PTCD1, ERBB2, CKLF, MRPL57, GET4, PLA2G15, ARMC7, SNRPG, LIMK1, SLC19A1, PFKL, IMP4, SYNGR2, STMN1, IFFO2, SHC1, LUC7L, MED27, STIMATE, RCC1L, ADA, SAFB, ATPAF2,
BCKDK, CHCHD6, MRPL20, MRPL58, SF3B3, GINS4, GNA12, TGFB2, SGSM3, CHCHD2, RBMS1, ILKAP, COQ5, BCL2L12, LRWD1, BCCIP, APEX2, PRR5L, SARS2, RAB7B, MRGBP, COMMD2, MXD3, TTC31, JTB,
PODXL, EML3, ZDHHC12, JOSD2, L3MBTL2, RBFOX2, BOLA3, PRMT1, COPS6, IMPDH1, ASPSCR1, DYNLL1, TMEM161A, RALY, PAF1, SMIM12, NLRP2B, RNF126, MICALL1, PRPF40B, FLNA, TUBB2A, KCNJ3, CHCHD5, AGTRAP,
SMUG1, TAF6, TBC1D2, MRM2, UBAP2L, NKX2-5, PNPT1, ARFGAP2, YBX1, RFLNB, SMIM13, RUNX1, EHD4, RCOR3, CKS1B, RHOC, ANXA10, RBPMS2, PTPRF, URGCP-MRPS24, POLR3H, HACL2, PRPF4, MRPS18B, TARBP2,
ARPIN-AP3S2, CARS2, AKR1B1, BLOC1S1, NEK6, LETM1, RING1, NAA10, EEFSEC, ENTR1, LRIG1, NOP16, FIBCD1, IL18, CSRP1, LDHA, NSMCE1, CHMP4B, QSOX1, FEN1, P3H3, IFNAR1, CYCS, ATP5MF, TMEM41A,
COQ9, EPHB3, DDX55, AHNAK2, GLO1, ILF3, SPPL2A, RNASE7, NDUFA3, SELENOH, MRPS2, KANSL2, MAP3K6, ASB6, WRNIP1, NDUFB9, MED6, YWHAE, LPCAT4, PLIN3, ARL4C, SDK1, SCRN2, PRPF6, MPV17,
GRIPAP1, TIMM10, OTUB1, TMEM160, TWNK, APTX, PROSER2, PKMYT1, HDAC3, FSD1, CBX1, CREB3L1, NADK, PXDN, RBM8A, PANK4, LSM6, SSH1, EHD2, MTERF4, GRWD1, ATP5PF, HDDC2, PPM1F, ILF2,
PPP1R7, DDX19A, NAXE, B4GALNT4, SPACA6, NDUFV1, CDC123, PRC1, RNF41, SH3GL1, PGAM4, OBSL1, DVL1, PRKRIP1, ELP6, COMMD1, AZIN1, CAMK1, ARSI, DUS3L, ARPC1A, NOL10, EIF2B3, NCOA3, SLC39A3,
MRPL23, DDX41, PDGFA, TIAM2, CHD1L, TGFBR2, CHLSN, ABT1, DOLPP1, OSGEP, ZNF404, ZNF511, TTF2, QTGAL, SERTAD4, FOSL1, ZMPSTE24, PCCB, YRDC, LAMA5, CDIP1, KNOP1, HSP90AB1, SPC24, PCID2,
NUP62, FLNC, KDM1A, CRELD2, CNN3, MDFI, PARVG, SLC43A3, CENPT, CTU1, ZBED11, MVB12A, TRNP1, SYNPO, RFTN1, PPIL1, DPYSL3, MAK16, FN3KRP, ACO2, GDPD5, LRRFIP2, INTS14, KPTN, ARHGEF7,
EMB, NPPB, AXL, PSMC3IP, BAIAP2L1, FPGS, EIF2B1, PKNOX1, AMMECR1L, C12orf43, LRRC57, ASMTL, DTD1, PCOLCE, MOV10, CCDC127, CELSR3, DNAJC8, STARD8, FLNB, CKAP4, AAMP, GIPC1, ELOVL1, FBL,
TMEM177, MAP3K7CL, SLC25A10, MGMT, STEAP3, HDGFL2, SURF6, TPGS1, NDUFS6, TMEM9, EEPD1, AJUBA, ETV5, HDLBP, KPNB1, HNRNPU, RRP9, CLSPN, POLR2H, PMM1, ASPHD2, TFCP2, MVP, SNX17, NUDT8,
MYO9B, ZNF48, ABCB9, SFXN5, SMTN, DDX60L, SPG7, ACTN4, GP6, ACSF3, SPHK1, DCTN2, GLI2, HDAC1, PIP5K1A, BRD3OS, MTHFD2L, C8orf58, PUF60, IRF3, GINS1, IL17RA, SERBP1, CDK11B, JUN,
KIFC3, PIMREG, FTO, SAFB2, SPTAN1, XPO1, C1QBP, HAUS2, CBY1, DECR2, TRNAU1AP, RCE1, PTPRA, CCDC102A, DNAJB1, DGCR8, KLHDC4, SLC25A26, SNAPC4, AK5, PINX1, TCOF1, METTL2A, NCF2, APBB1,
OST4, METAP1, FLOT1, CAMK2N2, MRPL46, THAP7, TNNT1, CDAN1, SPARC, RAP1GAP2, KCNMA1, ARHGDIA, NIN, ANXA11, IFITM3, EXOSC2, GTPBP6, VPS16, METTL1, MYBBP1A, NEIL2, NDUFB10, AP1M1, GCDH, GATB,
GAS2L1, HAGHL, RGS19, EXTL3, ANAPC7, ARHGAP29, MSRB1, CDC37, C22orf39, SLC29A1, SAMD11, NDUFB7, DNAJB2, PPME1, TNIP2, CCDC134, BABAM2, PHKG2, CDK5RAP1, LDB2, UTP20, GRK6, RASGRP2, RBP1, LCTL,
STRA6, NCKIPSD, QDPR, TNFRSF1A, TRAPPC2L, PSORS1C1, FAHD2A, SNUPN, UPF3A, PPID, DMAC2, MANEAL, RAN, UPP1, HAX1, HNRNPA2B1, JMJD4, DYNLT1, AEBP1, AFMID, CDPF1, FRMD5, TMEM222, RITA1, TPST2,
COL4A2, RNASE12, MAP3K14, HSD17B8, CNOT9, PRAF2, TRIM28, ZMYND19, SMARCD1, AAAS, PPM1N, PHLDB1, MAD1L1, QSOX2, DTX2, ERCC3, TMEM205, TENM3, MED22, CAPN10, NOL3, RANBP3, TIMM44, SDSL, MRPL17,
CENPO, PPCDC, SSH2, HSPE1, SPIDR, KRIT1, SLC25A1, NDST1, FOSL2, PARVB, SRPK2, HACD3, ANP32A, DUS1L, KLHL25, LZTR1, MRPL54, PSMG4, DOHH, SMIM29, BYSL, NDUFA2, SUV39H1, PTAR1, ELFN2,
OGFOD3, RIOX1, MAPK1IP1L, GLS2, SGTA, TIMCC, XRCC3, TRIP10, DDTL, DYNLL2, MAP1S, E4F1, APMAP, PTRH1, CNPY4, LAPTM4B, GNL3L, ORC6, STRBP, KRT10, GRPEL1, RELT, UROS, MPHOSPH6, ST6GALNAC5,
LONP1, KLC3, SUN2, AOX1, UQCRQ, GNB1L, CSTF2, WFDC3, RPL22L1, HOMER2, APOL1, SELENOW, PTPRN2, ALDH4A1, XPO5, RGS12, ACADS, PTOV1, MED24, HGS, PARP1, AP1B1, DNLZ, EIF4G2, TRAF7,
PSMB6, C19orf81, AAR2, SYNC, CRIP2, TPD52L2, PARVA, MAGEA8, ATP9B, BORCS8, FEZ2, ZMAT5, CTSC, HSPB2, DHX38, ING5, MAPK7, SHISA5, TMEM223, PTS, SRSF9, THOC5, HOOK2, AKIP1, RTL8C,
TADA3, DUSP14, VCP, IFT22, LETM2, WDR1, PRIM1, CDK6, ACTN1, GALK1, HAPLN1, C1QTNF2, AIFM2, SNRNP70, PFDN2, STUB1, TIMM17B, SUGP2, LAMC3, SSRP1, PES1, EP400, CDC6, MTMR2, CGB3,
CNPY3, SCHIP1, VPS25, FAM50A, SRSF5, WDFY3, PELP1, RNF135, MOGS, PGP, ADAMTS6, HUS1, TECPR1, ADGRB1, LBHD1, FAM222B, RASSF4, ARPC2, SEM1, CALM2, LONP2, RBM19, SEMA3B, CHEK2, MKI67,
PEX14, IQCC, ITSN1, SCRIB, TRABD, MDN1, SMC1A, ZBTB3, PUSL1, ATAD3B, FUZ, PPP3CA, CALM1, LYPD1, SPRYD4, SMARCD3, DCAF16, HGH1, CDC42EP1, FOXD1, TNS3, BUD23, KAT5, GNG4, GABPB1,
ARL4D, GPAA1, COA7, UQCC1, CCNY, SKA2, CRYBG2, TEAD4, AOPEP, PLCE1, IBA57, ALPL, USB1, TIMM23, EMILIN2, KIF2C, SCAF1, CTDSPL, ANKRD39, VASN, MRPS18A, VARS2, PDSS1, MED11, TTC38,
REXO5, NUDC, AURKC, CDK10, TACO1, CAMK1D, RPL36, COX7A2, CTCF, ACAA1, ZNF394, PLK3, NTM, PSMG3, SRRT, TUBB4A, TUBA4A, TEAD3, CYP26B1, BCS1L, SCAP, TMEM238, LIF, ALDH16A1, SELENON,
ZFPL1, SLCO4A1, KPNA1, ASCC2, PDE2A, MOB3B, NMT1, PPP2R1A, SH3BP1, NME3, MRPL36, RMDN3, ADI1, METTL3, HIGD1A, MMACHC, GSTZ1, TIMM22, DOCK6, NLE1, MRPS14, BIN3, AURKB, FBXL15, PITPNM1,
ZCCHC24, POMT1, COMT, PRNP, STMP1, ZNF544, ARID3B, CYBC1, EHMT1, TKFC, IL11, CLMB, RAB3B, TBL3, DCAF4, ECSIT, TENT5B, HSPD1, ITGA3, ZYX, MTFP1, CTDSPL2, ABHD11, CTU2, ZNF692,
ENTPD4, FARS2, PRDX2, FXYD6-FXYD2, TRMT61A, DENND5A, TRIM27, PRRC2A, PSMF1, LIMK2, PPM1J, MAGEA11, CA12, L1CAM, GNPDA1, DIS3L2, ACTR1A, LASP1, MPDU1, ATAD5, EIF2S3, PACSIN2, RABL3, NSG1, TRIM14,
MIER2, PLEKHO1, VPS18, EFR3B, DPEP3, SERTAD1, RSL1D1, FNDC10, IQSEC2, GNAI2, CGB8, RPS6KA1, WDR48, RTEL1, SNRNP200, CORO2A, TRIO, ITPKC, SLC7A8, TSSC4, MSANTD3, DNPEP, BRI3BP, ELAC2, RAD18,
BRK1, CCDC80, ANO10, ERRFI1, PLEKHG2, NDUFS1, PRMT5, DCBLD1, PITX1, DDX49, ZBTB42, NELFCD, ATP6V0C, MMP2, HMBS, NFATC2IP, MZT2B, NECAP2, CARM1, MAPK9, CBX2, UTP11, MBD1, MRPL48, HAUS7,
KCTD15, RNASE3, PPP6R1, COMMD9, ANKS6, PIKFYVE, DYNLRB1, MAP7D1, SCARA3, MED10, KISS1, UBE2M, MAB21L4, TXNDC5, MTG2, CCDC24, HSPA5, ADCK2, STX18, STAB1, DDX39A, EPN2, NDUFA1, LRRC8A, ISCA2,
RAP2B, POLR2D, TP53I11, PARD6G, SPATS2L, APOLD1, IDH2, SEPTIN11, DTL, PRKAR1B, GSDME, TIMELESS, KREMEN2, BRD9, TOMM40L, ERAL1, CCDC32, SHISA9, MRPL43, GAPDH, PLGRKT, SPSB1, CYTH3, RPS14, CSNK1E,
RAB20, NUP42, CCL26, PARP2, CZIB, TTI1, MYO1E, RPL8, PHLDA3, ARHGEF40, ARF3, ISY1-RAB43, MAD2L2, STX2, EXT1, PWP2, SLC35A4, GGA3, ZC3H7B, QRSL1, SETMAR, GSG1, CTC1, WDR73, UBE2I,
MYC, LIMD2, ETS2, LLPH, TNFAIP1, SEPTIN9, CENPB, TEAD2, KIF11, EXOSC6, HEXD, DAG1, GRAMD1A, TRAIP, TXN2, HIP1R, POLE4, TSPAN9, NPHP4, ANXA7, SLC27A5, POLR3E, ZNF529, MAPKAPK3, SLC20A2,
CDH2, ARHGEF10, MAP4K2, PDPN, TANGO6, ARAP3, ESPL1, CHID1, ARID1B, ANTKMT, ASTN2, OSGIN1, EXOG, SHOC1, LDOC1, FBXW2, RSPH9, FOXO6, DEGS1, PDRG1, NPRL3, SCO2, YWHAH, MCUB, SRRD,
CHST12, MYO10, ABI3, MCCC2, KIF20A, UBA5, R3HCC1L, EGLN2, STIP1, ANKRD2, ARLN, LLGL1, EMC6, HAPLN3, ARHGEF25, P3H1, PDE4A, EHBP1, SLC4A11, CHD4, C11orf68, STARD13, KAZN, SFT2D1, OGDHL,
CC2D1A, PSMD1, CCT2, SHCBP1, IQSEC1, CCDC22, LYRM4, HIF1AN, FUCA2, FAM168B, ADORA1, EIF5A2, ZNRD2, CCM2, MRPL49, UTP14A, PKP4, RAD51C, PHC2, RPEL1, RPTOR, LMTK2, EMP1, COLGALT1, FNBP1,
PLPP4, FOXRED1, INTS7, ADCY7, NEDD9, RUFY1, DPM3, FXYD5, TRIOBP, ZDHHC16, NACC2, MRM3, CCBE1, GPRIN1, DOCK5, GNG5, MZT2A, BCAM, STXBP6, FRY, LGALS1, DLAT, CDC42EP3, RECQL4, TREH,
PDCD10, MRPS23, NCAPH, SF3B4, DPH3, TRMU, DNAAF5, SLC48A1, ASAP1, ANKRD52, MAGEA1, CLTCL1, ABCB8, SIL1, RPS19, GPSM3, EMC4, WNT6, ZIK1, FANCC, ZFYVE21, TGOLN2, WWP2, ABL2, RAB11FIP1,
ARHGAP19, EPHA2, ARC, ANP32B, KIF4A, BMP1, PHAX, LRRC1, PDGFB, MLF2, FAM174C, RAB11FIP3, MMP23B, ADGRD1, AATF, PIDD1, ZWINT, DFFA, MAGOHB, ARID5A, RPUSD2, PLEK2, MRPL40, POLR1A, ZFYVE26,
CEP89, SSBP4, DPYSL5, FUNDC2, PRMT2IP, UBE2L3, NQO2, MMP19, TMSB15B, NCLN, POLRMT, CUEDC1, UQCRH, MED25, TMEM120B, ZW10, WTIP, PYCR1, MFAP2, CDCA2, RUNX2, PAQR8, CDYL, ALDH7A1, PFDN6,
CCDC85C, PNPLA4, RTCB, PIGX, GEMIN7, MFSD2A, MISP, ADPRHL1, SLC25A32, RUSC1, DDX51, KIFC1, CMAS, SYCE1L, WDR77, SIN3B, SPANXA1, EXOSC4, STARD7, DENND1A, CHAF1B, GPR39, REPIN1, MECR, PIP5K1C,
CSTB, TCEA2, DRC10, RAB8A, TMEM43, IPO8, TPM3, IKBKG, KIF22, CENPF, FARSB, COX16, SNAPC5, PDK2, POMGNT2, APOBEC3C, RTN4R, DDX11, MAST4, RANGRF, ZSCAN9, SMYD5, INPP4A, UNG, CDC42,
NOTCH2, MAP2K3, MVD, RAD17, MYCBP, NCAPG, PGAM5, SRSF3, PLAC9, WNT5B, PPFIBP1, PLOD1, VBP1, KRT16, NOC4L, LANCL2, STK11IP, TBC1D31, TBC1D7, UBE2N, TPST1, ADAM15, SCFD2, CCDC43, AP5B1,
SRSF1, UBIAD1, WDR55, RBMS2, FKBP5, NAGK, MB21D2, C8orf33, WWC2, TMEM271, PRKCSH, ATF6, POMZP3, RBM28, C20orf96, GADD45GIP1, ABCF3, SLC7A6, CHST14, CROCC, ECI1, UBOX5, RTN4IP1, KCNAB2, COL13A1,
ECM1, CUL9, ITGB4, MAGI1, SLC5A6, DIPK1B, ZFYVE27, ZNF106, CASP3, HNRNPA3, RND3, WNT5A, NARS2, SFXN4, MRPL55, COL6A2, SP100, ACTR3, RIN3, ATP6V0D1, SPANXA2, ERFE, FOXRED2, SKA1, EID2B,
LPAR4, ILDR2, TRRAP, IFI27L2, BAX, PCBP4, PLCB2, ECE1, SEC14L3, AP2A1, IGFBP6, MBOAT2, UBASH3B, SRP14, STAMBP, RNF34, SUSD1, NUMBL, DDB1, TUBGCP4, SNW1, PNO1, LDLR, HIVEP3, UBXN11,
ITPKA, HNRNPUL2, SEPHS1, PSRC1, PYCR3, PITX2, PRTFDC1, UBTF, PDE1C, GATAD2A, FAM216A, MTREX, PRPS1L1, VPS37B, NANOS3, SCLT1, SCLY, CENPVL3, MFNG, HTR1D, RHOF, ZNF45, PLD3, NIT2, MRPL13,
ARVCF, CIAPIN1, SCX, LMAN2L, IAH1, PCDHGA1, BNC2, OSBPL10, PDZD11, POLR1B, DDA1, KCNH3, TTLL12, HNRNPR, TK2, ANXA6, MAT2A, MUC3B, TIAM1, EMG1, FAHD2B, CDK2AP2, YEATS2, RIN1, NUDT1,
ERC2, ANKRD50, OTUD3, VDAC1, JMJD8, SLC12A4, SIPA1, ST20-MTHFS, TCF25, PRKCA, CALN1, NPDC1, RNF227, PPP2R5B, FAH, VPS4A, GALNT14, DHX16, BLM, UBE2T, S100A3, TMEM147, LACTB, IQGAP3, BUD31,
TNFRSF25, IDH3B, KDM2B, LOXL3, UTP18, DERL2, ZNF787, FBXO2, PRDX3, TMEM97, PIK3R4, USP7, FZD2, CHERP, ZNF76, ATP13A2, RFWD3, INCENP, EMC1, CA13, CFAP20, VPS33B, HNRNPDL, LIMCH1, UQCRC2,
TMEM255B, GRB2, NCOR1, SNAP47, UBL7, RPP14, EXOC6B, LY6K, TOP3A, SFI1, SYT3, PRMT2, TFRC, FERMT2, MPP2, TRIM26, MZF1, SYNJ2, CDCA7, EMC10, CDC25A, TBK1, PRRX2, UMAD1, RNF216,
SAC3D1, DHRS4L2, FRMD8, PNKD, NXT1, SSU72, ENHO, WDR74, SEPTIN5, SUCLG2, RABEP2, LRRC4C, VPS50, ABHD12, MED28, SMCO4, SYMPK, PIAS3, ORMDL3, FBXW5, NANOS1, CEP104, CDK14, MUL1, CSTF2T,
MCL1, EML4, CAPZA1, TBCCD1, RARA, RBMS3, CDK5, RNF4, YWHAQ, ZNF654, HRCT1, GNGT2, TAB2, GLYCTK, TMPRSS4, WSB2, EDN1, IGSF8, LIMS2, CHMP1A, ALOX5, NR2F6, STK39, EZHIP, BCAS4,
PIANP, DYRK2, TAX1BP3, GATD1, VTA1, SYNGR3, PTPN1, VKORC1, THEM4, ADAMTSL5, RAD51, SLC40A1, COL4A1, NOTCH2NLB, NABP1, LGI2, TCF7L1, PPP2R2A, MEPCE, CEP72, MFAP1, IKBKE, POLDIP2, DHPS, LANCL1,
SEC23B, ITGB2, DOK1, CS, PLA2G12A, TTC7B, DCUN1D3, ADAMTS15, ALKBH4, MESD, INTS2, TRIM45, U2AF2, TSR2, BCL2L1, ELK4, NSUN2, PCBD2, POLR3G, SLC6A4, MRPL42, NUAK1, SLC12A8, LRRC47, GJD3,
PNPLA6, INKA2, AUNIP, LCK, DLC1, ACBD6, SPPL2B, GPATCH8, DCAF1, GTPBP3, CD276, THUMPD3, SHLD1, IFT88, RAPGEF1, COIL, UCK1, ITGB1BP1, CYTL1, ZNF268, TRABD2B, POC1A, IL32, SELENOT, CENPN,
ULBP2, C19orf73, U2AF1L4, ARHGEF1, ZNF821, UBLCP1, PNPO, SPECC1L, DHRS11, CPSF1, ASXL1, ENDOV, SDHA, MINDY4, TERF2, SPATA24, ENDOD1, LMAN2, SMG5, ZDHHC7, YIF1B, CBFB, LRRC14, UBAC1, RPS26,
KXD1, DNAJA1, LRRN2, ARHGEF16, SGCA, FAM131A, PNISR, MICALL2, NUDT2, TP53BP2, COL18A1, PAK4, SUSD4, TXNRD1, CHST3, PITPNM3, SPSB2, ZNF3, RIOX2, CTNNBIP1, DCTD, GAREM1, IMMP2L, VDAC3, LMO1,
SLC12A5, KAT8, ZNF185, GTF3A, SCRN1, NR2C2AP, XRN2, AIFM1, SKI, TBC1D9B, RHOBTB3, TMCO4, AQR, ZNF580, ZNF527, IL7R, NECAB3, RBM23, CPSF4, TREX2, EPDR1, RHBDF1, DAXX, CUEDC2, CDC7,
DNAJB14, DPM2, GSTT2, RNF121, SLC22A23, MGRN1, SNCG, CLINT1, ASRGL1, GPKOW, FANCI, TAF8, TSEN15, GRK2, B3GLCT, MSH2, KNSTRN, RASGEF1C, TRIM58, SF3A3, KPNA6, TGFBR3L, UBE2D4, NUBPL, FEM1C,
VAMP2, OSBPL7, CACNA1A, TMEM268, TRIM44, NGLY1, THRB, PRAG1, ERVK3-1, CTNND1, ASIC1, COL27A1, CD83, RGS3, JSRP1, TTPAL, PRKACB, IPO13, WDR41, DMAC2L, DDI2, COPE, TMCO6, RNPEP, BLOC1S5,
MAGEA3, GNB2, WNT4, FUNDC1, ZNFX1, PLOD3, INAFM2, C1orf216, LEMD1, KTN1, RASA4B, ZNF74, P2RX5, TSEN34, NAT9, URB2, R3HCC1, CPT2, CHURC1-FNTB, RDH13, MTOR, HEATR1, DCAF15, C9orf40, ALG1,
ACKR3, EPB41L2, RAD21, RHBDL3, WHR1, MGME1, PPOX, NELFB, TMPRSS5, ACBD4, MYLK, PET117, NPIPB15, PLPP3, MAGEC1, NT5M, COL5A1, DMWD, PSD4, PPARG, NDN, ARHGAP31, TSLIG3C, TFIP11, UBAP1,
STARD5, COA8, NUP98, MOSMO, MRPS9, GCC1, ILK, HERC6, UBE2Z, UNKL, RNF166, SEPTIN8, PLEKHG4B, PGM5, CKB, DLST, GPRASP2, GTF2H5, NBAS, ZCCHC9, LMNB1, NME6, DOCK7, BRF2, PRKCQ,
DHX35, ST3GAL5, CCDC106, CHCHD1, LPCAT3, NOD1, PHLDB2, CNIH3, OLFML3, RABGGTB, NIP7, SUCLG1, DNM2, BLMH, YJU2, UBB, ERLIN1, LRFN3, GPNMB
